# apramycin-6614

Organism: Homo sapiens
Source: Harmonizome dataset CMAP Signatures of Differentially Expressed Genes for Small Molecules
Set type: small molecule perturbation
Association: gene-small molecule associations by differential expression of gene following small molecule perturbation
Measurement: gene expression by microarray

Increased expression (99):
ACOT11, ACP3, ADGRB3, ADGRD2, ADORA1, AGAP2, AIM2, ANK1, ARC, ARHGEF17, ATP2B3, ATXN2L, BCL2, BMP2, C11orf16, CBL, CCDC181, CD209, CD22, CD53, CDC42, CDH6, CEACAM4, CHRM5, CHRNA2,
CHST8, CLCN6, COMMD4, CPNE7, CRISP1, CRLF1, CRP, CYLD, CYTH1, DAPK2, DHX34, DNAAF1, DOK5, ECE2, ERG28, G3BP1, GLI1, GSTT4, GUCA1B, HSD3B1, HTR3A, ID4, IDS, IGL, ING2,
IZUMO4, KCNAB1, KIR2DL4, KLHL25, KRT19P2, LEF1, LILRB3, LOX, MATN1, MEP1B, MLLT10, MMP16, MT3, MUC6, NDNF, NFATC1, NPY2R, NPY5R, PALM, PIK3IP1, PIP5K1A, PLAC4, PLK4, PRKN, PRODH2,
PROX1, PTCRA, PTPN12, RAB3B, SCAND2P, SDHD, SH3GL3, SLA, SLC11A1, SLC13A3, SLC24A1, SLC6A2, SOX10, SOX2, SPATA6, SRCAP, SRSF7, STRA6, TACR1, TBCD, TRD, TRIM29, TRO, VWA5A

Decreased expression (99):
TXLNG, OTUB2, ATP8B2, ELP6, LSM14B, RABL6, TRIP10, TNFSF12, MFSD6, ZFHX3, BRCA2, ZNF747, NT5M, ALS2CL, ZNF551, LAMC3, NUDT2, CLN8, EYA4, NAPG, FSTL3, ZNF446, TRPM2, PC, TIMM50,
SETBP1, EPHX2, MBIP, UNC119, RAB3A, KRT8P12, IL4R, RPRM, TAOK1, WDR62, B3GNT2, MAGEA6, SPTBN2, SLC35C1, FBXW7, CNNM4, XRCC3, LHPP, SOBP, ALDH3A1, GLS2, RAI2, XPNPEP3, DDX56, FABP4,
MYO1D, JCAD, PLXNB3, LOC100127972, SLC3A1, BCL9, SEMA4D, GBX2, MYH9, CEP85, SYNE3, PLEKHM2, CCRL2, ABTB2, RUNX1-IT1, ULBP2, PIP4K2B, ERCC4, TRDMT1, POLL, ARID3A, HSPA1L, LMO7, KLHL28, IL7,
INF2, WDR4, SLC25A40, CASZ1, FAM53B, GTPBP2, HLA-DMA, GIT1, HDAC7, PRR7, MLYCD, LRRK1, TUT1, CBX4, ERAP2, NEDD4, SIX3, GUSBP3, PRB3, CAPN15, ZNF675, QTRT1, MCC, SPAG7
